Organism: Homo sapiens
Source: Enrichr library LINCS L1000 Chem Pert
Set type: genes differentially expressed after treatment with a drug or compound
Resource: https://clue.io/

Up-regulated or higher (58):
EIF4B, CAPN1, PLD3, CPD, GANAB, LTBR, PRAME, SCNN1A, SCAMP1, SPON2, HMOX1, TNFRSF1A, RBM47, YBX3, ATP9A, NTS, CRYM, FGG, AGR2, SEL1L3, TFF1, STAT3, CFB, PBX1, TM7SF2,
SELENOP, TXNIP, ABCG1, SPINT2, MPPED2, PAPSS2, MAGEA3, MUC1, MAGEA6, PLEKHA5, CBLB, CEBPD, CA12, PBXIP1, NNMT, SNHG32, CP, BCL3, FOXO4, HSPA1A, SELENBP1, TNFSF10, SPP1, SLC3A1, XBP1,
PLAAT4, MVP, TBC1D16, KRT13, CXCL5, TAPBP, KCNJ16, CD44

Down-regulated or lower (61):
- TYMS (thymidylate synthetase)
- SAP30 (Sin3A associated protein 30)
- POLE2 (DNA polymerase epsilon 2, accessory subunit)
- DTL (denticleless E3 ubiquitin protein ligase adapter)
- FERMT1 (FERM domain containing kindlin 1)
- EREG (epiregulin)
- CENPU (centromere protein U)
- JAG1 (jagged canonical Notch ligand 1)
- DPYSL2 (dihydropyrimidinase like 2)
- FAS (Fas cell surface death receptor)
- CLU (clusterin)
- FSD1 (fibronectin type III and SPRY domain containing 1)
- CD1E (CD1e molecule)
- DEFA4 (defensin alpha 4)
- ZNF395 (zinc finger protein 395)
- CCND1 (cyclin D1)
- USP1 (ubiquitin specific peptidase 1)
- SIK1 (salt inducible kinase 1)
- HOPX (HOP homeobox)
- TAGLN (transgelin)
- TPM1 (tropomyosin 1)
- ACTA2 (actin alpha 2, smooth muscle)
- PMP22 (peripheral myelin protein 22)
- KIF14 (kinesin family member 14)
- JUN (Jun proto-oncogene, AP-1 transcription factor subunit)
- SFRP4 (secreted frizzled related protein 4)
- ARL4C (ARF like GTPase 4C)
- EFEMP1 (EGF-like fibulin extracellular matrix protein 1)
- EPHB2 (EPH receptor B2)
- CCNA2 (cyclin A2)
- APOE (apolipoprotein E)
- NIBAN1 (niban apoptosis regulator 1)
- THBS1 (thrombospondin 1)
- CCNB2 (cyclin B2)
- HBEGF (heparin binding EGF like growth factor)
- NEK2 (NIMA related kinase 2)
- RRM2 (ribonucleotide reductase regulatory subunit M2)
- CCN2 (cellular communication network factor 2)
- FCER1A (Fc epsilon receptor Ia)
- CLC (Charcot-Leyden crystal galectin)
- PCNA (proliferating cell nuclear antigen)
- SLC35F2 (solute carrier family 35 member F2)
- PTGER4 (prostaglandin E receptor 4)
- LTF (lactotransferrin)
- PBK (PDZ binding kinase)
- GBP1 (guanylate binding protein 1)
- HBB (hemoglobin subunit beta)
- GGH (gamma-glutamyl hydrolase)
- ATF3 (activating transcription factor 3)
- GATA3 (GATA binding protein 3)
- ZWINT (ZW10 interacting kinetochore protein)
- IARS2 (isoleucyl-tRNA synthetase 2, mitochondrial)
- ITM2A (integral membrane protein 2A)
- CKS2 (CDC28 protein kinase regulatory subunit 2)
- SMYD2 (SET and MYND domain containing 2)
- MAD2L1 (mitotic arrest deficient 2 like 1)
- CCL2 (C-C motif chemokine ligand 2)
- TUBA4A (tubulin alpha 4a)
- CKS1B (CDC28 protein kinase regulatory subunit 1B)
- PRG2 (proteoglycan 2, pro eosinophil major basic protein)
- MYBL1 (MYB proto-oncogene like 1)

Gene set: LJP006 HCC515 24H-dasatinib-0.04
